Organism: Homo sapiens
Source: Enrichr library LINCS L1000 Chem Pert
Set type: genes differentially expressed after treatment with a drug or compound
Resource: https://clue.io/

Up-regulated or higher (22):
- AASS (aminoadipate-semialdehyde synthase)
- ADH5 (alcohol dehydrogenase 5 (class III), chi polypeptide)
- BBS9 (Bardet-Biedl syndrome 9)
- CDC25B (cell division cycle 25B)
- CFAP68 (cilia and flagella associated protein 68)
- CPD (carboxypeptidase D)
- CUL4B (cullin 4B)
- ERAL1 (Era like 12S mitochondrial rRNA chaperone 1)
- GHR (growth hormone receptor)
- GP6 (glycoprotein VI platelet)
- GRN (granulin precursor)
- HCG4B (HLA complex group 4B)
- ITCH (itchy E3 ubiquitin protein ligase)
- NKAPD1 (NKAP domain containing 1)
- PAX4 (paired box 4)
- PLCE1 (phospholipase C epsilon 1)
- RAB3GAP2 (RAB3 GTPase activating non-catalytic protein subunit 2)
- RAP1GAP (RAP1 GTPase activating protein)
- SPAG7 (sperm associated antigen 7)
- SYNRG (synergin gamma)
- TCF12 (transcription factor 12)
- TLCD3A (TLC domain containing 3A)

Down-regulated or lower (12):
- AGRN (agrin)
- GRN (granulin precursor)
- HCG4 (HLA complex group 4)
- CDC42 (cell division cycle 42)
- EID1 (EP300 interacting inhibitor of differentiation 1)
- PKIG (cAMP-dependent protein kinase inhibitor gamma)
- ARID4A (AT-rich interaction domain 4A)
- SMNDC1 (survival motor neuron domain containing 1)
- CCDC144A (coiled-coil domain containing 144A)
- MYL9 (myosin light chain 9)
- VIPAS39 (VPS33B interacting protein, apical-basolateral polarity regulator, spe-39 homolog)
- PLS1 (plastin 1)

Gene list: CPC010 VCAP 6H-BRD-K78385490-10.0
